Chd mice signaling phenotypes patients, PMC6995556 (Table2)
Homo sapiens, Enrichr library Table Mining of CRISPR Studies

Study: PMC6995556
Set type: hits from tables of published CRISPR screens

Genes (25):
ACVR1, ACVR2B, ADAM17, APC, BCL9, BMPR1A, BMPR2, BRAF, DCHS1, DVL1, EDN1, ETS1, GDF1, HES1, HEY2, JAG1, PCDHA9, PTPN11, SMAD6, SOS1, TGFB2, TGFB3, TGFBR1, TGFBR2, VEGFA
